Organism: Homo sapiens
Source: Harmonizome dataset Tahoe Therapeutics Tahoe 100M Perturbation Atlas
Set type: drug perturbation
Association: gene-drug perturbation associations by differential expression of gene following drug perturbation
Measurement: gene expression by RNA-seq

Increased expression (100):
FTH1, PABPC1, SEMA3B, BCL2L1, EEF2, VMP1, HSP90AB1, RPS6, RPS3, MATR3, EPS8, KMT2C, GOLGA4, CTNNB1, MED13L, ARHGEF12, PPP1R15A, LUC7L3, HSP90B1, PNN, GPRC5A, SLC2A1, MYH9, RPL26, VEGFA,
DSPP, EEF1A1, LUC7L2, BRD2, RAB6A, RPS12, HSP90AA1, CCNL1, YBX1, HSPA8, NEK7, SET, CALR, HNRNPA1, MACC1, RTN4, EIF4B, MGAT5, TPM3, EWSR1, LMTK2, ZFAND3, KIF5B, IGF2BP2, GCLC,
RAD23B, RPS2, KMT2E, FTL, FAT1, RHOA, DIAPH1, RPL3, MACF1, KTN1, TFG, NPM1, MYL6, CKAP5, CTNND1, SPTBN1, DNAJC5, VPS13B, ANXA11, FHIP1A, RPS18, HIVEP2, DYRK1A, ARHGAP42, ITGB1,
SKAP2, RIOK3, UBE2H, LRRFIP2, ELF3, FXR1, RPL11, PCBP2, BHLHE40, TXNIP, TXNRD1, EIF4G1, AKAP13, PHIP, EZR, POTEF, PICALM, NCKAP1, CCNY, PRRC2C, DPM1, PDIA6, PSMA7, ARRDC3, APLP2

Decreased expression (100):
- MAML2 (mastermind like transcriptional coactivator 2)
- PTMA (prothymosin alpha)
- TMSB10 (thymosin beta 10)
- PARP14 (poly(ADP-ribose) polymerase family member 14)
- STAT1 (signal transducer and activator of transcription 1)
- ZMYND8 (zinc finger MYND-type containing 8)
- GNAS (GNAS complex locus)
- TMEM123 (transmembrane protein 123)
- SERPINE2 (serpin family E member 2)
- NFAT5 (nuclear factor of activated T cells 5)
- IFITM1 (interferon induced transmembrane protein 1)
- ZBTB20 (zinc finger and BTB domain containing 20)
- IER3 (immediate early response 3)
- IMMP2L (inner mitochondrial membrane peptidase subunit 2)
- EHBP1 (EH domain binding protein 1)
- GMDS (GDP-mannose 4,6-dehydratase)
- SCD (stearoyl-CoA desaturase)
- MX2 (MX dynamin like GTPase 2)
- SLC38A1 (solute carrier family 38 member 1)
- SDK1 (sidekick cell adhesion molecule 1)
- SLC12A2 (solute carrier family 12 member 2)
- IFITM3 (interferon induced transmembrane protein 3)
- HSPA5 (heat shock protein family A (Hsp70) member 5)
- RNF213 (ring finger protein 213)
- STAU1 (staufen double-stranded RNA binding protein 1)
- ZNFX1 (zinc finger NFX1-type containing 1)
- CCND1 (cyclin D1)
- SP100 (SP100 nuclear body protein)
- PCSK5 (proprotein convertase subtilisin/kexin type 5)
- LARS1 (leucyl-tRNA synthetase 1)
- AGAP1 (ArfGAP with GTPase domain, ankyrin repeat and PH domain 1)
- SERINC5 (serine incorporator 5)
- S100A6 (S100 calcium binding protein A6)
- PLSCR1 (phospholipid scramblase 1)
- IFI6 (interferon alpha inducible protein 6)
- RIGI (RNA sensor RIG-I)
- IFIH1 (interferon induced with helicase C domain 1)
- IFRD1 (interferon related developmental regulator 1)
- EGR1 (early growth response 1)
- TRIM56 (tripartite motif containing 56)
- ROCK2 (Rho associated coiled-coil containing protein kinase 2)
- HLA-B (major histocompatibility complex, class I, B)
- EIF2AK2 (eukaryotic translation initiation factor 2 alpha kinase 2)
- TAF1D (TATA-box binding protein associated factor, RNA polymerase I subunit D)
- CEMIP (cell migration inducing hyaluronidase 1)
- SQSTM1 (sequestosome 1)
- PTPRK (protein tyrosine phosphatase receptor type K)
- FNDC3B (fibronectin type III domain containing 3B)
- CD55 (CD55 molecule (Cromer blood group))
- TPT1 (tumor protein, translationally-controlled 1)
- HSPD1 (heat shock protein family D (Hsp60) member 1)
- IRF2BP2 (interferon regulatory factor 2 binding protein 2)
- EPB41L1 (erythrocyte membrane protein band 4.1 like 1)
- ARL4C (ARF like GTPase 4C)
- ZNF217 (zinc finger protein 217)
- SNTB1 (syntrophin beta 1)
- PERP (p53 apoptosis effector related to PMP22)
- NDRG1 (N-myc downstream regulated 1)
- ARFGEF2 (ARF guanine nucleotide exchange factor 2)
- HDLBP (high density lipoprotein binding protein)
- HELZ2 (helicase with zinc finger 2)
- SOX4 (SRY-box transcription factor 4)
- MORF4L2 (mortality factor 4 like 2)
- HM13 (histocompatibility minor 13)
- RUNX1 (RUNX family transcription factor 1)
- EXOC4 (exocyst complex component 4)
- ZNRF3 (zinc and ring finger 3)
- PGK1 (phosphoglycerate kinase 1)
- BIRC6 (baculoviral IAP repeat containing 6)
- SDC4 (syndecan 4)
- NFIA (nuclear factor I A)
- TTC3 (tetratricopeptide repeat domain 3)
- FUS (FUS DNA/RNA binding protein)
- NKD1 (NKD inhibitor of Wnt signaling pathway 1)
- LRPPRC (leucine rich pentatricopeptide repeat containing)
- NUFIP2 (nuclear FMR1 interacting protein 2)
- DLG1 (discs large MAGUK scaffold protein 1)
- ARL6IP1 (ARL6 interacting reticulophagy regulator 1)
- KPNB1 (karyopherin subunit beta 1)
- S100A10 (S100 calcium binding protein A10)
- CTSD (cathepsin D)
- IARS1 (isoleucyl-tRNA synthetase 1)
- IFITM2 (interferon induced transmembrane protein 2)
- EIF2S2 (eukaryotic translation initiation factor 2 subunit beta)
- CDK13 (cyclin dependent kinase 13)
- KLF5 (KLF transcription factor 5)
- HLA-E (major histocompatibility complex, class I, E)
- FRMD5 (FERM domain containing 5)
- NIPBL (NIPBL cohesin loading factor)
- ANKHD1 (ankyrin repeat and KH domain containing 1)
- GCC2 (GRIP and coiled-coil domain containing 2)
- CDK12 (cyclin dependent kinase 12)
- NOP58 (NOP58 ribonucleoprotein)
- ZC3HAV1 (zinc finger CCCH-type containing, antiviral 1)
- UBAP2 (ubiquitin associated protein 2)
- LOC102724023 (glutamine amidotransferase class 1 domain containing 3B)
- WSB1 (WD repeat and SOCS box containing 1)
- COPB2 (coat protein complex I subunit beta 2)
- MYO1B (myosin IB)
- TAS2R14 (taste 2 receptor member 14)

Gene list: Tofacitinib (citrate)_SW1417
Tofacitinib (citrate) perturbation in SW1417 cell line (Tahoe Therapeutics)
